Organism: Homo sapiens
Source: Harmonizome dataset LINCS L1000 CMAP Signatures of Differentially Expressed Genes for Small Molecules
Set type: small molecule perturbation
Association: gene-small molecule associations by differential expression of gene following small molecule perturbation
Measurement: gene expression by L1000 assay

Increased expression (173):
TXNIP, DDAH2, SLC44A4, CADM1, FLRT3, CDH17, SLC35E2B, IL1R1, TSC22D3, PIK3R3, GABARAPL2, FOLR1, KCNMA1, TP53TG1, FCGBP, DDIT4, ZNF277, CDKN1C, DEPP1, ANK3, LAMA3, CCNG2, MT1F, PIK3IP1, SPINK1,
SULT1A1, BAZ2B, UCP2, PBXIP1, CBLB, F13A1, SLC3A1, ELF3, PROS1, TTC3, PSMB8, KLHL24, DEFB1, CMAHP, FGFR2, ST6GALNAC2, BLVRB, SULT1C2, SLC34A2, ABCA1, NMRK1, GSTA1, SLC15A2, RRAGD, GSN,
RAB17, HBP1, TPD52L1, CYP4B1, SLPI, TSPAN31, SPATA20, PLCB1, VWA5A, BCL6, YPEL5, SLC4A4, SYNE2, PIK3R1, NUPR1, TAX1BP1, TNFSF10, PHYH, DDX17, FOXO4, USH1C, WDTC1, CDH1, ERBB3, MKRN1,
FMO5, TMT1A, CEBPA, FUCA1, RPS4Y1, H1-0, DECR1, MAN1C1, PRR15L, EPB41L4B, ATP9A, IFI27, LXN, PECR, HMGCL, MT1X, PTPRK, QPRT, SELENOP, MAF, SCGB2A1, MMP10, PDZK1, FOXO3, EFNA1,
H2BC5, PDCD4, SH3BGRL, AKR1C3, KDM3A, C1RL, TTC39A, RAB9A, SOX4, CALCOCO1, BTG1, PBLD, MME, FAM13A, EPHX1, LY75, ORAI3, SH3YL1, TMEM59, CCN3, MXI1, RBKS, IGBP1, ARMCX1, NPC2,
SLC16A4, H2AC6, GLS, FOSL2, WDR45, CREBL2, ENPP4, SELENBP1, PBX1, AMACR, SESN1, KLF5, WFDC2, 1060P11.3, CAT, VPS13B, RARRES1, GPX3, HMOX1, RBM47, SMPDL3A, GULP1, REG1A, ANXA4, TSPAN1,
VCAM1, MAOA, NEU1, ALDH2, IGF1R, PGGHG, CITED2, OPTN, ADH1C, LCN2, PDZK1IP1, VEGFA, CFI, BNIP3L, ZHX2, MINDY1, MVP, ACKR3, MAGED2, PLPP3, ASAH1, MID1, GCC2

Decreased expression (163):
ABCE1, AGPAT5, ALDH1A3, AMD1, ANP32E, AQP3, ASF1B, ATAD2, AURKA, AURKB, BIRC5, BOP1, BRCA1, BYSL, C1QBP, CBFB, CCDC86, CCNA2, CCNB2, CCND1, CDC20, CDC25A, CDC6, CDCA4, CDK1,
CDT1, CENPU, CHEK1, CHEK2, CKAP4, CKS1B, CSE1L, CYCS, DCTPP1, DDX21, DKC1, DKK1, DPH2, DTL, DUSP6, ECT2, ELOVL6, ENO1, EXO1, EXOSC2, FABP5, FAM216A, FASN, FAT1, FEN1,
FJX1, FKBP11, FOSL1, FOXM1, FST, GAL, GCH1, GEMIN4, GINS1, GINS2, GINS3, GPRC5A, GRWD1, HACD3, HMGCS1, HNRNPAB, HOPX, HPRT1, HSPA8, HSPD1, IARS1, IER3, IFRD2, INPP1, IPO7,
ITGB5, KCTD12, KLF2, LIG1, LMNB2, LPL, LRRC59, MAD2L1, MCM10, MCM2, MCM3, MCM4, MCM5, MCM6, MCM7, MKI67, MRPL3, MRTO4, MTCL1, MYBL2, MYC, NAT10, NHP2, NME1, NOLC1,
NOP16, NOP56, NUP210, ODC1, OIP5, P2RX5, PAICS, PBK, PCLAF, PCNA, PFAS, PFKP, PHLDA1, PHLDA2, PLK1, PNP, POLA2, POLD2, POLE2, POLR1G, PPAT, PPRC1, PRC1, PRMT1, PTGS2,
PUS7, PYCR1, RAD51, RANBP1, RFC2, RFC3, RFC5, RNASEH2A, RRM1, RRM2, RRS1, RTN1, SEH1L, SKP2, SLC35F2, SNRPD1, SPINK5, SRM, SRPRB, SUV39H1, THBS1, TIPIN, TK1, TMEM158, TMPO,
TOP2A, TPD52, TPX2, TRAP1, TRIP13, TYMS, UBE2C, UBE2S, UCK2, VCAN, VRK1, WARS1, YRDC

Set: BRD-K37687095_AZD-8330_HT29_24_h_0.37_um
